Organism: Homo sapiens
Source: Enrichr library L1000 Kinase and GPCR Perturbations
Set type: genes differentially expressed after knockdown, knockout, mutation or overexpression of the named gene
Resource: https://clue.io/

Up-regulated or higher (300):
CYRIB, PIEZO2, KCNA10, AVPR2, SLC1A7, SIX2, LOC441204, ZNF221, SYT12, ZNF304, RND3, GPR45, SPINT1, IL17A, CDC34, IFNA6, SUV39H2, PHF7, TRPV5, HECW1, DNAJC4, SFMBT1, DNAH3, C2CD3, DOCK6,
RAB26, MID1IP1, KRT84, DDIT4, G6PC2, BTRC, SUMO3, CES1, SLC66A3, ARVCF, TAS2R14, CDKL1, TBX1, ADGRB3, KLF17P1, HEXA-AS1, RADX, TSPO2, MAPK4, NUP50, FLJ11292, HCN4, CFAP74, POU2F3, CACNA1G,
PDX1, LOC100507009, FER1L4, RBL2, SOCS7, GIP, TAS2R4, IRF2BP1, NEURL1, BCKDHA, GRIK1, QTGAL, AMELX, IRGQ, BMPR2, CHRNA2, KCNK13, BTN2A3P, ZNF614, FOXN3-AS2, ASMTL-AS1, IGSF9B, CCDC30, SDC2, NDUFAF7,
KPNA5, WIZ, GYPB, PTPRN2, TRAPPC11, DBT, MATN1, TARS2, CEND1, PRDM9, ZNF562, MSTN, HMGN4, ZCWPW1, KCNJ5, ALX4, DIAPH2-AS1, MZF1, IMPG2, XYLB, KIAA0513, ZFHX2, OR10H1, PCDHA2, OR7A10,
NUDT7, HOXD1, PEX5L, SPIN2A, ZBED4, GRIA1, PKDREJ, LRFN4, DCLK2, TREM1, RAB40A, TAGLN, ENTREP1, PCLO, PCDHGA3, ZNF254, PSORS1C1, ARHGEF15, UBA6, DKFZP434C153, GSDMB, ADARB1, TSPY1, IFNW1, GOLGA6A,
CERNA1, CACNA1A, CSNK1E, KCND1, CHRNA10, ZNF3, ZNF137P, INSM1, MYCN, USP49, MKRN3, LINC00474, INTS3, BRD7, DGCR6L, EFNB1, FIG4, GHRH, WDR41, HCG9, GAP43, MYO7B, OR11A1, TRPC2, LMAN1L,
KDM8, GDF9, L3MBTL1, OR2B2, SOCS3, CCDC170, LATS1, TNFSF9, MYH14, ZNF117, BCL2, MGAT3, PLP1, TAB1, MSI1, BEGAIN, HPS6, NXF2, SNRPN, AVPR1A, AGAP2, KLHDC8A, PRO2012, HES2, NAIP,
TRIM45, ZNF711, TEX41, HRH2, CORO7, ATAD5, RNFT1, RAX, SLC5A7, MYT1, RFX3, REL, TOPBP1, SPIDR, TBX10, RNF32, SMIM8, APC, NR0B2, KAT8, IL17B, HYDIN, UCHL5, CEBPE, FSTL4,
CDH12, SPTB, JHY, MASP2, ZNF550, YEATS4, MYOG, C8ORF60, LOC100131510, H2AC18, DPP8, C5AR2, ART4, APOC3, TMOD2, GJA4, CASP5, GNGT1, F2, LUZP1, PCNX2, MARCHF5, GFM1, CST5, RNF5,
PPM1E, DAB1, TRIM26, KRT19P2, VEGFB, IBA57, REPS1, MGC4859, KCNG1, P2RY6, ACTL7B, CEACAM21, LOC647070, OR7A17, MMP15, ATF2, MUC6, S100A12, ANKRD26, CRX, KCNK10, KLHL9, ZNF273, PIBF1, GRIK5,
RBM17, HRH4, SLC6A11, SPTBN5, RO60, RNASEL, TRIM15, ARFGEF2, CYTH2, SLC68A1, CYP1B1, TACR1, KCNAB2, CTCF, CDH8, RAP1GAP2, ZC3H7B, MBD1, RMDN3, KLF12, NINJ2, SOX5, ADM, SLC39A9, MORC1,
TBCCD1, PPP1R3C, KIF22, LINC01565, GTF2A1, H4C13, ESRP1, DLGAP2, NPY2R, SPAM1, ADAM18, WNT4, LCOR, EXO5, LPAR4, KNOP1, SLCO1A2, SMG7-AS1, DNAJC28, ESRRG, ANGEL1, ASB4, VEZT, ZNF141, HCG4B

Down-regulated or lower (300):
LRFN3, DDX50, RPL9, KRT8P12, ITGA3, TULP4, TP53BP2, ACAA1, MOS, ESD, DARS2, ZNF480, DNM1, PRODH2, GSTT1, HOXC11, SORBS1, PRSS22, MRPL4, EXT2, ACADVL, PSMB6, CCDC86, NCKIPSD, TELO2,
H2BC14, VPS39, LOC1720, HSD17B10, GYG1, PUF60, MYO1C, PFKFB4, BECN1, MYO7A, CCN1, CRYM, TTLL4, CIAO3, MRPL48, VOPP1, KIF14, CSTF3, RAB5IF, PLA2G2D, GOLGA2, AAGAB, ITCH, MYO6, SAR1A,
ZWINT, CYP3A43, PLPPR2, ZNF532, KRT37, PANK2, NXN, NDUFA10, PEA15, TOR1A, LOC730227, DDX1, TRAV8-3, UFSP2, RPS29, POLR3C, PKN1, MAP3K4, LOC100506469, SPON2, FARP1, ASRGL1, RAD54L2, ARIH2, CCN2,
UBOX5, CD63, NCAPG2, TRDN, TIMELESS, MCM2, GPR107, ARHGDIB, FZD7, YKT6, PAX9, PTPRJ, FTSJ1, RPS3A, NCBP2, MEST, AIFM1, C11orf24, RPS4X, ESYT1, TMF1, SAMD4A, LARGE1, ZNF365, RPS6,
SLC25A3, LTK, TRAFD1, ILK, RPL11, MPL, SLC45A2, UCP3, CLUHP3, LIMD1, GLRA1, GTF2E1, ITSN1, POMT1, MLL4, AVEN, FOXI1, IRF2, DCAF11, GPT, SACM1L, POLR2L, PRRG2, UTP14A, GNA11,
MUC3A, RPS24, PUS7, TOP3A, NAP1L1, DLX6, ING1, MSN, CAPZB, RPL30, PTPA, RPS27, OCRL, FOXM1, SPHK2, COQ2, APOO, FAT1, SIRPG, NRBF2, MT2A, CTRL, CLTB, NRIP2, LIG3,
TUBB6, MGST3, PHF20L1, RPL24, LIPG, PTGDS, HOXB9, IL3, CHRNE, KLHL22, RPL7A, RPS13, TRMT5, RPL39L, PSMA1, NPPC, ITGA9, COPB2, CFL1, CYP2C19, MORF4L2, KMT5A, TIGD6, RPL27, PBOV1,
POLR3F, RPSA, PRDM4, CFTR, HEBP2, LEMD3, ACP2, XPNPEP3, SLURP1, ASAP3, SIPA1, RBM28, HTR1D, PRKCA, SCGB2A1, TNFSF12, EPB41L2, MINAR1, PICALM, DNASE2, MRPS11, IRGC, CDK19, BCAT1, GADD45G,
DUSP11, NDE1, CCKAR, ZDHHC4, ADAM9, OXSM, DNAJB12, COQ3, WASF2, ZNF771, HAS2, FSD1, CDKL5, TLX2, CDKN2A, NOP14-AS1, RPS3, MED8, ARL3, MRE11, CT55, CAPN7, HCFC1, MTA2, ETNK1,
TRAF2, VIM, CCSER2, ESPL1, GJA9, SMUG1, PCCA, DKC1, FGF3, SEC24C, XIST, SLC2A6, SERPINH1, ADRB1, DDHD2, USP5, QRICH1, HRC, CREB5, COX4I1, INO80B, KCNH4, DKKL1, SCLY, DDX23,
SVIL, STK3, MMP27, NCLN, SLC16A8, CGREF1, NIN, ACE2, FAIM2, NECTIN1, FLJ11710, TACC1, RPLP1, SRCAP, CHCHD3, KRTAP5-9, IGHV5-78, STAMBP, PLEKHO1, LRRFIP2, RNF38, HOXB2, PAGE4, ATP2C1, CMPK1,
CCR10, GLT8D1, APPL1, PRKN, TPI1, FSHR, CRYBG1, ANK1, C16orf95, ZNF783, APPL2, BCL7C, SORT1, ASTE1, THUMPD2, UTP11, REN, SDC4, MBNL1, NFX1, HNF1B, NABP2, CLINT1, RPS12, SLC9A3

Gene list: ATM knockdown 96h HA1E
